CRCGN009_HEPG2_24H:B18
Homo sapiens, Harmonizome dataset Carcinogenome Chemical Perturbation Carcinogenicity Signatures

2,4-dichlorophenoxyacetic acid 1.25 um perturbation at 24 h in HEPG2 (Carcinogenome)

Set type: small molecule perturbation
Association: gene-small molecule perturbation associations by differential expression of gene following small molecule perturbation
Measurement: gene expression by L1000 assay

Increased expression (35):
BLMH, GPER1, SFTPB, PPARG, INPP4B, BACE2, CHN1, SMIM40, C2CD2, PNKP, ABCC5, VAV3, SQOR, UBE2A, P4HTM, IKZF1, RELB, TIAM1, VGLL4, HLA-DMA, MAP7, CYCS, GARRE1, ABHD4, KDM5A,
IKBKE, SRC, MAPKAPK2, GPATCH8, NUP133, GSK3B, USP39, EPHA3, LY6G6F-LY6G6D, MKNK1

Decreased expression (25):
- HSD17B11 (hydroxysteroid 17-beta dehydrogenase 11)
- PCNA (proliferating cell nuclear antigen)
- PTPRK (protein tyrosine phosphatase receptor type K)
- CD320 (CD320 molecule)
- FABP5 (fatty acid binding protein 5)
- ISOC1 (isochorismatase domain containing 1)
- TSPAN4 (tetraspanin 4)
- CCDC86 (coiled-coil domain containing 86)
- LDHD (lactate dehydrogenase D)
- CASP7 (caspase 7)
- COG2 (component of oligomeric golgi complex 2)
- PECR (peroxisomal trans-2-enoyl-CoA reductase)
- IARS2 (isoleucyl-tRNA synthetase 2, mitochondrial)
- RNF167 (ring finger protein 167)
- GOLT1B (golgi transport 1B)
- TLE1 (TLE family member 1, transcriptional corepressor)
- OXA1L (OXA1L mitochondrial inner membrane insertase)
- RRP12 (ribosomal RNA processing 12 homolog)
- IDH1 (isocitrate dehydrogenase (NADP(+)) 1)
- SPAG4 (sperm associated antigen 4)
- CHIC2 (cysteine rich hydrophobic domain 2)
- ARID5B (AT-rich interaction domain 5B)
- FLNA (filamin A)
- BIRC2 (baculoviral IAP repeat containing 2)
- REEP5 (receptor accessory protein 5)
